Set: GSE200352_4_v_8_pparg_mouse
Species: Mus musculus (genes given as human orthologs)
Database: Harmonizome dataset RummaGEO Gene Perturbation Signatures
Description: f lf c liver gender female control mouse diet (34 weeks) disease state healthy vs n ko liver gender male hepatocyte specfic ppargamma 16 weeks high fat diet (18 weeks) followed cholestrol fructose disease state non alcoholic steatohepatitis (RummaGEO, )
Study: GSE200352
Link: https://rummageo.com/term-search?q=GSE200352
Set type: gene perturbation
Association: gene-gene perturbation associations by differential expression of genes across RNA-seq samples from NCBI GEO
Measurement: gene expression by RNA-seq

Increased expression (752):
AAAS ABCA1 ABCA5 ABCB10 ABCD1 ABCG1 ABCG2 ABHD12 ABHD4 ABHD5 ABL1 ACOX3 ACTR2 ACTR3 ACVR1B ADAM10 ADAM11 ADAM12 ADAM9 ADAMTS1 ADAMTS12 ADAMTS7 ADD1 ADGRV1 AFDN
AFF4 AGFG1 AGXT2 AHCYL2 AHNAK2 AIDA AKIRIN1 ALAS2 AMOT ANAPC4 ANKFY1 ANKRD40 ANO6 ANTXR2 ANXA2 ANXA5 ANXA7 AOX1 AP2B1 APLP2 APOA4 APOBEC1 APOBR AQP4 AQP5
ARAP2 ARF6 ARHGAP11A ARHGAP19 ARHGAP21 ARHGAP23 ARHGAP25 ARHGAP30 ARHGEF16 ARHGEF5 ARL2BP ARL6IP1 ARL8A ARPC5 ARPP19 ARSA ASF1B ATG16L2 ATP11B ATP2B1 ATP6V1A ATP7B ATP8B4 ATR ATXN10
ATXN1L AURKB AXL BAK1 BBX BCL2 BCL6B BHLHE41 BLMH BLTP3A BNIP5 BOK BPNT2 BRF2 BTAF1 BTC BUB1 BZW1 C11orf86 C19orf33 C2CD2 C3AR1 C6 C6orf132 CACUL1
CALM3 CALU CAPG CAPN1 CAPN8 CAPNS1 CAPZA1 CAPZA2 CARMIL1 CAST CBL CBLC CBLN3 CBR3 CC2D2A CCDC122 CCDC77 CCSER2 CD151 CD180 CD2AP CD300LB CD36 CD82 CD83
CD84 CDC20 CDC27 CDC42 CDC42EP1 CDCA8 CDH15 CDK1 CDK6 CDSN CENPE CEP192 CHD1L CHMP2B CHPT1 CHRM3 CIP2A CLEC12A CLEC7A CLIC5 CLIP2 CLTC CMPK1 CMTM6 CNNM2
CNP COBL COL27A1 COL5A3 COLGALT1 COTL1 COX19 CPD CPEB3 CPSF2 CREB5 CRIM1 CRTC3 CRYBG1 CRYZ CSF2RB CSNK1A1 CSTB CTNNA1 CTNNAL1 CTNND1 CTTN CTTNBP2NL CYB561 CYBB
CYFIP1 CYLD CYP7B1 DAAM1 DAGLB DARS2 DBNL DCK DCP2 DENND5A DGKD DGKZ DHX29 DIP2A DLGAP5 DMXL2 DNAJC13 DNM2 DOCK1 DOCK2 DOCK8 DOK4 DPEP2 DPPA2 DPY19L1
DSPP DST DUOX2 DUSP4 DYNC1I2 DYNLL2 DZIP1L E2F1 E2F2 E2F3 EDEM3 EIF2AK3 EIF4G3 ELF1 EML4 ENPP2 ENPP3 ENPP5 ENTPD2 EP300 EPB41 EPB41L1 EPHB2 ERBIN ERC1
ERC2 ERCC3 ERMP1 ETF1 ETHE1 ETNK1 EXOC5 EXOC6 EXT1 EXTL2 EXTL3 EZH1 F2R FAABTP FAM114A1 FAM124A FAM131C FAM186A FAM241B FASTKD2 FAT1 FBXO40 FBXW11 FEM1B FHL3
FIG4 FITM1 FLNB FMN2 FNBP1L FNDC3B FRK FRY FUCA2 FUNDC2 FYB2 G3BP2 GALC GALNS GALNT10 GAS2L1 GAS7 GBE1 GCA GCC2 GGTA1 GHITM GIMD1 GINS4 GLG1
GMCL1 GMFB GNA13 GNG12 GNL3L GNPTAB GOLM1 GPALPP1 GPC1 GPR176 GPR35 GPRIN2 GRAMD1B GRB14 GSK3B GSR GYG1 HABP4 HAUS2 HAUS8 HCN2 HCRTR2 HDLBP HEATR5A HERC2
HERC3 HEXA HIP1 HMGA1 HS2ST1 HUWE1 IARS2 IBTK IDE IGSF1 IQGAP1 IQUB IRAK1 IRF5 ISM1 ITGAL ITGAV ITGB1 ITGB5 ITIH5 ITPKB IVNS1ABP JAK1 KCP KCTD12
KCTD17 KIAA0232 KIF13B KIF21A KIF21B KIF3B KIF5B KIFC3 KLHDC10 KLHL11 KNSTRN KPNA4 KPNB1 KRT8 LAD1 LAMP1 LAPTM5 LARGE1 LASP1 LATS1 LCN2 LCP1 LDHD LFNG LGALS3
LGMN LIG4 LIMD1 LIMS1 LITAF LMTK2 LPIN3 LRBA LRFN5 LRP12 LRRC8B LUZP1 LY75 LYN LYNX1 MANBA MAP3K14 MAP4 MAP4K5 MAP7D1 MAPK9 MAPKAPK2 MAPRE1 MAPT MARCHF8
MAST2 MATK MB21D2 MBNL2 MCM2 MCM4 MCM5 MCM6 MCUB MED13L MEGF8 METTL15 MFAP3 MFSD12 MGAT5 MICU2 MKRN2OS MLKL MMP12 MMS22L MOB1B MOCOS MOGAT1 MRAS MRPL16
MSI2 MSR1 MTMR6 MYEF2 MYH10 MYH15 MYLIP MYO10 MYO1C MYO9B MYOF NALF2 NCKAP1 NCKAP1L NCKIPSD NDFIP2 NECTIN4 NEK2 NEK6 NET1 NFIC NIBAN1 NIBAN2 NIPA1 NLN
NLRP1 NME7 NMT1 NOL6 NOS2 NOTCH1 NOX4 NRAS NUDCD2 NUDT4 NUP107 NUP98 OCIAD2 OLFM2 OLFML1 OMD OSBP OSBPL3 OSBPL8 OTUD7B P2RX2 PACS1 PACSIN2 PAFAH1B1 PAK1
PAK2 PARD3B PARD6B PARN PARP12 PARVA PAWR PAX8 PBK PCDH18 PCNX4 PCYOX1 PDCD6IP PDGFA PDS5B PEA15 PEF1 PGAP6 PGM3 PHF20L1 PHLDA2 PIEZO1 PIGQ PIK3C2A PIK3R3
PIP4P2 PIP5K1C PITRM1 PKM PLA2G4A PLAU PLEK PLEKHA1 PLEKHB2 PLEKHG1 PLEKHG6 PLEKHO2 PLIN3 PLK2 PLXNA1 POLR2A PPARG PPIP5K2 PPM1H PPT1 PRC1 PRKCI PRKDC PRKG2 PRNP
PROS1 PRR11 PRRC2B PRRG4 PRUNE1 PSD4 PSMD14 PSMD8 PSME4 PSPC1 PTAFR PTGR1 PTPN13 PTPN21 PTPRJ PYROXD2 RAB31 RAB7B RAB8B RAD51 RALGAPB RARRES1 RASA1 RASSF3 RBM24
REEP5 RERE REXO2 RFC1 RFWD3 RHOQ RNF11 RNF125 RNF19B ROBO1 ROCK1 ROCK2 ROGDI ROR1 RPA1 RRAGC RRAS RRAS2 RTCA S100A10 S1PR2 SACK1F SACM1L SAE1 SAMD4A
SAMD9L SBF2 SCAMP5 SCP2 SDCBP SEC14L1 SEC63 SELENOF SEPTIN10 SERINC5 SESN3 SETD7 SETX SH3BP2 SH3D19 SH3PXD2B SHTN1 SIAE SIRPA SLAIN2 SLC11A2 SLC12A4 SLC18A1 SLC19A3 SLC26A4
SLC30A5 SLC30A7 SLC35D1 SLC35E3 SLC35F2 SLC35F5 SLC39A11 SLC45A4 SLC50A1 SLC66A3 SLC6A4 SLC6A6 SLC6A8 SLC7A8 SLC8A1 SLF1 SLX4 SMARCA4 SMC2 SMC4 SMPD3 SMURF1 SNN SNRPN SNX18
SOCS7 SOX13 SPAG9 SPATS2 SPPL2A SPTAN1 SPTBN1 SPTLC2 SRC SRGAP2 SRI SRPRA SRXN1 SSBP4 ST7 STAM2 STAU2 STIL STK10 STK24 STRADB STX7 STXBP3 SUFU SUGCT
SUSD4 SUSD6 SVIL SYNC SYNE1 SYNJ2 TAGLN2 TBCK TCF20 TCF7L2 TCP11L1 TGFBR1 TGFBR2 THADA THEM6 TIFAB TJP2 TLE3 TLN1 TLR3 TLR4 TM9SF3 TMCC3 TMEM106A TMEM123
TMEM165 TMEM176A TMEM271 TMEM65 TMEM71 TMEM86A TMPPE TNFAIP2 TNFAIP3 TNFRSF19 TNKS TNPO1 TNRC6B TNS3 TOP2A TOPBP1 TPCN2 TPD52 TPM1 TPM3 TPMT TPR TRAF3 TRAIP TRAK2
TRAPPC10 TRIM2 TRIM29 TRIM44 TRIO TRIP11 TRIP12 TRIP4 TSC22D1 TTC39A TTF2 TTLL6 TULP4 TXNRD1 TYROBP UACA UAP1L1 UBE3C UBE4B UBR1 UBXN4 UBXN8 UGDH UHMK1 USO1
USP12 USP14 USP22 USP24 USP34 USP9X UTRN VANGL1 VASH1 VAV3 VCL VEPH1 VKORC1L1 VPS26B VPS35 VPS37C VPS41 VPS8 WASF2 WASHC2C WASHC5 WASL WDFY2 WDFY3 WDFY4
WDR1 WDR19 WDR35 WDR44 WDR7 WDSUB1 WIPF1 WIPI1 WNK1 WWC2 WWP2 WWTR1 YTHDC2 YWHAH ZBTB33 ZBTB4 ZC3H4 ZEB2 ZFAND2A ZMAT3 ZMPSTE24 ZNF362 ZNF608 ZNF652 ZNF704
ZNRF2 ZZZ3

Decreased expression (739):
AAMP, ABCC6, ABCD2, ACAD8, ACBD6, ACP1, ACY1, ADCY1, ADRA2A, AFM, AGAP3, AGMAT, AGT, AGXT, AHSA1, AHSG, AKAP8, AKAP8L, ALB, ALDH8A1, ALG11, ALS2CL, AMBP, AMDHD1, ANAPC11,
ANAPC13, ANG, ANGPTL4, ANKRA2, AP4M1, APBA3, APBB3, APCS, APOA1, APOA2, APOA5, APOC3, APOC4, APOE, APOF, APOH, APOM, ARFRP1, ARPC1A, ARRDC4, ASCL1, ASGR2, ASIC3, ASL, ASPDH,
ASPG, ATAT1, ATG3, ATL2, ATOH8, ATP13A1, ATP5ME, ATP5PD, ATP5PO, ATRAID, ATXN7, AUP1, AVPR1A, AZGP1, B3GNT8, BCAP31, BCAT2, BMF, BMP1, BPHL, BTD, BTF3, BUD23, C10orf143, C8G,
C8orf88, CABLES1, CABLES2, CACNB4, CACYBP, CAMK2N1, CANT1, CBS, CBX7, CCDC137, CCND3, CCNI, CCNL1, CCNL2, CCS, CCT4, CCT5, CCT7, CCT8, CD302, CDC26, CDKN1C, CDX4, CECR2, CELSR1,
CENATAC, CEP152, CEPT1, CFAP77, CFB, CFI, CFL2, CHCHD10, CHCHD2, CHCHD3, CHCHD7, CHIC1, CHMP2A, CHORDC1, CHRD, CLASRP, CLCC1, CLK2, CLK3, CLTA, CMTM8, CNOT12, CNPPD1, CNPY3, CNST,
CNTROB, COL20A1, COL9A3, COX16, COX17, COX4I1, COX6C, CPN1, CRADD, CREBZF, CRELD1, CREM, CRIP2, CRLS1, CRY2, CSNK1G2, CSNK2B, CTCFL, CTDNEP1, CTSC, CTSF, CTSH, CTXND1, CUX2, CWC15,
CXCL12, CYP17A1, CYP39A1, CYP4X1, CYTH1, DALRD3, DAPK1, DAZAP1, DCPS, DDRGK1, DGAT2, DHRS3, DLGAP1, DMAC2, DNAI1, DOHH, DUSP11, DUSP28, EBP, ECE1, EDF1, EEF1A1, EEF1B2, EEF1D, EEF1G,
EEF2, EIF2S3, EIF3D, EIF3G, EIF3H, EIF3I, EIF3K, EIF3M, EIF4B, ELL, EMC10, EMC7, EMG1, ENHO, ENY2, ERCC5, ERGIC3, ERP44, ERRFI1, ESR1, ETFB, EVA1A, EXOSC5, F10, F12,
F7, FAM13B, FAM193B, FAM20A, FAU, FBXL12, FBXL8, FBXW2, FETUB, FGA, FGB, FGG, FGL1, FKBP4, FKBP5, FLAD1, FLCN, FMO1, FMO2, FMO3, FN3K, FNBP4, FNDC4, FPGS, FTCD,
FXYD1, GAA, GANAB, GATD1, GC, GCDH, GCGR, GCKR, GDI1, GEMIN2, GIGYF1, GIN1, GJB1, GLOD5, GLTPD2, GNE, GNPTG, GPR108, GPR137C, GRIK5, GRPEL2, GSTO1, GTF2H4, GTF2IRD2, GTPBP6,
GUCD1, GYS2, GZF1, HABP2, HAGH, HAL, HAMP, HAO2, HAPLN4, HEMK1, HGFAC, HIKESHI, HINT2, HMGB1, HNRNPA2B1, HNRNPC, HNRNPDL, HNRNPH3, HNRNPL, HNRNPM, HRG, HSD11B1, HSD17B6, HSD17B8, HSP90AB1,
HSP90B1, HSPA8, HSPH1, HYAL1, HYAL2, IAH1, ICE2, ID1, IDH3B, IDH3G, IFNAR2, IGBP1, IGF1, IGFALS, IGFBP4, IKBKB, IMPA1, IMPDH2, ING2, IRF3, IRF6, IRS2, ITIH1, ITIH2, ITIH3,
ITIH4, JAZF1, JOSD2, JTB, KATNA1, KCNK10, KDELR1, KIAA1210, KIF5A, KIFC2, KLF10, KLF2, KLKB1, KNG1, KXD1, KYAT1, KYAT3, LAPTM4A, LCAT, LEAP2, LEPR, LIFR, LIME1, LIMS2, LIPC,
LMAN2L, LMBR1L, LRFN4, LSM6, LUC7L2, LUC7L3, LY6H, LYPLA2, MAMDC4, MAOB, MARF1, MAST3, MAVS, MBL2, MBOAT7, MCFD2, MCTS1, ME3, MED1, MEPCE, METAP1D, METTL17, METTL25B, MICOS10, MLXIPL,
MOCS2, MPC1, MPC2, MPRIP, MRPL12, MRPL14, MRPL15, MRPL24, MRPL47, MRPL9, MRPS16, MRPS31, MRPS35, MSANTD2, MTARC2, MTERF3, MTFP1, MTHFS, MTRES1, MTRF1L, MYCL, N4BP2L1, NAA10, NAA80, NACA,
NAPRT, NBR1, NDFIP1, NDRG2, NDUFA1, NDUFA3, NDUFA7, NDUFAB1, NDUFB11, NDUFB5, NDUFB7, NDUFS7, NDUFV3, NEURL4, NFIA, NIPAL1, NIT2, NLRC5, NLRP6, NME3, NMNAT1, NOL7, NONO, NOP53, NOPCHAP1,
NPM1, NPRL2, NR1I2, NRBP2, NRN1, NSMCE3, NSUN5, NT5E, NTAN1, NUDT14, OAF, OAZ1, OGFOD2, ORMDL2, OXA1L, PA2G4, PABPC1, PABPN1, PAN2, PAXBP1, PCBD2, PCBP2, PCK1, PCSK5, PDE4C,
PDIA5, PEMT, PER1, PEX6, PFDN5, PFDN6, PGPEP1L, PHB2, PHF5A, PHKG2, PHYHD1, PIAS4, PIGR, PIGX, PIH1D1, PIM3, PIPOX, PKD2L2, PLA1A, PLAAT3, PLEKHJ1, PLG, PNISR, PNN, POLE4,
PON1, POP5, PORCN, POU6F2, PPDPF, PPP4R3A, PPP4R4, PRDX4, PRICKLE3, PRKAB1, PRKAG2, PRKCSH, PRLR, PROC, PRODH2, PRORP, PROSER2, PROZ, PRP4K, PRR14, PRRG2, PSMA4, PSMB10, PSMB6, PSMD9,
PSME2, PTGES3, PTS, PUF60, PWWP3A, RABGGTB, RACK1, RAPGEF4, RBM10, RBM39, RBM6, RBM8A, RBP4, RBPMS2, RBX1, REN, RHBDL1, RIDA, RNASE4, RNASEK, RNF128, RNF167, RNPC3, RPL11, RPL13A,
RPL14, RPL18, RPL18A, RPL19, RPL21, RPL22, RPL23, RPL23A, RPL24, RPL26, RPL27, RPL27A, RPL28, RPL3, RPL30, RPL31, RPL34, RPL35A, RPL36, RPL37A, RPL6, RPL7, RPL7A, RPL8, RPL9,
RPS10, RPS13, RPS15, RPS17, RPS18, RPS19, RPS20, RPS21, RPS23, RPS25, RPS26, RPS27A, RPS28, RPS29, RPS3, RPS3A, RPS4X, RPS5, RPS6, RPS7, RPS8, RPS9, RPSA, RSRP1, S100A13,
SAFB2, SALL1, SCNN1A, SCO2, SCRN2, SDC2, SDC4, SDF4, SDHAF2, SDHD, SELENOP, SERPINA6, SERPINC1, SERPIND1, SERPINF1, SERPINF2, SERPING1, SF1, SF3B1, SFI1, SFPQ, SFXN2, SGPP2, SH2B2, SHLD2,
SHMT1, SHROOM1, SIAH2, SIGIRR, SIN3B, SIRT2, SIRT4, SIRT7, SLC12A9, SLC13A2, SLC16A5, SLC17A2, SLC18A2, SLC19A2, SLC22A5, SLC25A22, SLC25A32, SLC25A34, SLC25A47, SLC25A51, SLC29A1, SLC35A1, SLC35G1, SLC38A2, SLC38A4,
SLC39A14, SLC39A5, SLC3A1, SLC66A2, SLC6A13, SLC7A6OS, SLC8B1, SLCO2A1, SLX9, SMAD9, SMARCD2, SMOC1, SMYD2, SNAI3, SNED1, SNRNP48, SNRNP70, SNRPA, SNRPG, SNX21, SOD1, SORBS3, SP7, SPAG7, SPATA2L,
SPRYD4, SRA1, SRGAP3, SRRM2, SRSF1, SRSF2, SRSF4, SRSF5, SRSF6, SRSF7, SS18L2, ST3GAL1, ST3GAL5, STAU1, STIP1, STK11, STK16, STK4, STMN2, SUMO2, SURF1, SYBU, SYCE2, SYTL1, TAF15,
TAF8, TAFA2, TAFAZZIN, TCN2, TCP1, TCP11L2, TEDC2, TENT5C, TFAP4, TFCP2, TFPT, TFR2, TGM1, THOC5, THOC7, THPO, TIAL1, TIMM21, TK1, TLE2, TM2D2, TM2D3, TM6SF2, TM9SF2, TMBIM4,
TMBIM6, TMEM179B, TMEM183A, TMEM208, TMEM222, TMEM256, TMEM278, TMEM59, TMEM82, TMT1B, TOP3B, TPST1, TRAPPC5, TRIM24, TRIR, TRMT1, TRPT1, TSEN34, TTC36, TTC39B, TULP2, TWNK, TXLNG, TXNDC12, TXNDC15,
TXNRD2, U2AF1, U2AF1L4, UBQLN4, UGT3A1, ULK1, UQCC3, UQCRH, UQCRQ, USE1, USF2, USHBP1, USP19, USPL1, VEGFA, VKORC1, VPS28, VPS72, VTN, WBP1L, WDR12, WRNIP1, WSB1, YIPF3, ZBTB48,
ZC3H11A, ZCCHC8, ZDHHC9, ZG16, ZGPAT, ZNF276, ZNF395, ZNF444, ZNF511, ZNF579, ZNF692, ZNF707, ZNHIT1, ZPR1
